Organism: Rattus norvegicus
Source: Enrichr library DrugMatrix
Set type: genes differentially expressed in rat or human cells and tissues after a compound
Resource: https://ntp.niehs.nih.gov/drugmatrix/

Up-regulated or higher (332):
Aadat, Ace, Acly, Acox1, Acta2, Adam1a, Adh1c, Adi1, Adora3, Adss2, Akr1d1, Akr7a3, Alas1, Alb, Aldh3a2, Aldh6a1, Aox1, Apoa1, Apoe, Arf5, Arg1, As3mt, Tat, Atf3, Atosa,
Atp5f1a, Atp5f1d, Atp5mc1, Atp5mf, Atp5pb, Atp5po, Azgp1, Baat, Bcap31, Bhlhe40, Bkgd, Bmal1, Bsg, Btg2, C3, Calm2, Canx, Carhsp1, Ccdc47, Ccs, Cd14, Cd1d1, Cd302, Cdh1, Cdh17,
Cdip1, Cela1, Cept1, Cert1, Ces1c, CES5, Ciao2a, Cideb, Cltc, Cnn3, Cops9, Coq3, Cox5a, Cox7a2l, Cpb2, Cpq, Creg1, Creld2, Crym, Cth, Ctsc, Cyb5a, Cycs, Cyp1a1, Cyp1a2,
Cyp2c11, Cyp2c22, Cyp3a18, Cyp3a23-3a1, Cyp51, Dab2ip, Dcxr, Ddx27, Dennd5a, Dhtkd1, Dio1, Dnaaf9, Dnajb3, Uox, Dpyd, Eif3h, Eif5, Enpep, Ephx1, Erp29, F10, Fabp1, Fads1, Fam111a, Fam162a,
Fasn, Fbxw11, Fetub, Fgf18, Fh, Fkbp11, Foxa2, G0s2, G6pc1, G6pd, Gbe1, Gchfr, Gck, Gclc, Gclm, Gdi2, Gfer, Gfm1, Gk, Glod5, Gls2, Gnpnat1, Gprc5c, Grhpr, Gsr,
Gsta2, Gstm1, Gsta3, Hadh, Hao2, Hebp1, Hhex, Hikeshi, Hmga2, Hmgcs1, Hp, Hprt1, Hsbp1, Hspe1, Id2, Id3, Insig2, Ipo7, Isca2, Isyna1, Itgb2, Jun, Kank1, Kdelr2, Pnp, Klkb1,
Kmo, Kynu, Lactb2, Lamp1, Lamtor1, Lcat, Ldha, Ldhal1, Ldlr, Lipc, LOC685548, Lrp1, Lrp11, Luc7l2, Lypla1, Mal2, Manf, Map2k5, Mbl1, Mdh2, Me1, Mgmt, Mgst1, Mpc1, Mpst,
Mrpl17, Mrpl18, Mrps14, Mrps30, Msmo1, Mtarc1, Mtarc2, Mtch2, Mtx2, Ndufa5, Ndufb11, Ndufb8, Ndufs2, Nedd8, Nfe2l2, Nipsnap1, Nlgn2, Nme1, Nnt, Notch2, Npm1, Nptn, Nqo1, Nudt7, Orm1,
Osbpl9, Osgin1, Otc, Park7, Pck1, Pdia4, Pecr, Pgam1, Pgrmc1, Plg, Pls3, Pnrc1, Pnrc2, Pc, Pon1, Popdc2, Ppa1, Ppif, Ppm1b, Ppp1r3c, Ppp4r3a, Prdx1, Prdx4, Prkd3, Proc,
Prodh1, Prrt1, Psma1, Psma2, Psma4, Psmb2, Psmb3, Psmc1, Psmd5, Psmd6, Ptpn7, Pts, Pyroxd2, Rab5if, Rack1, Rad23b, Ran, Rarres2, Rbm39, RGD1565157, RGD1565889, Rheb, Rida, Rnasek, Rnf128,
Rnf19a, Rnf5, Rnls, Rpl10, Rpl23, Rpl32, Rpl35a, Rpl39, Rpl6, Rps10, Rps11, Rps17, Rps19, Rps20, Rps5, Rps7-ps20, Rps8, Rraga, RT1-Da, Sccpdh, Sdc2, Sdf2l1, Sec11a, Selenop, Serp1,
Serpina10, Sigmar1, Slc16a1, Slc19a2, Slc22a1, Slc25a20, Slc27a2, Slc2a2, Slc37a4, Slc7a9, Smad5, Smpdl3a, Snrpel1, Sod1, Spcs3, Spp2, Srsf11, Srsf5, Ssr3, Stip1, Stt3b, Sub1, Sult1a1, Sult1b1, Sult1e1,
Tardbp, Tbca, Timm8a1, Tmbim6, Tmed2, Tmem150a, Tmem205, Tmt1a, Tnf, Tpt1, Tram1, Tsc22d1, Tsku, Tspan12, Tspan31, Ttc13, Txnip, Ubqln1, Ugdh, Ugt2b15, Unc50, Unc5a, Upb1, Uqcrc2, Uqcrh,
Vps29, Vtn, Yipf5, Zfp36, Zfp36l1, Zfyve21

Down-regulated or lower (268):
Abcb11, Abhd2, Abi1, Acaa1b, Acaa2, Acadl, Acads, Acox2, Acsl1, Adipor2, Adprs, Adtrp, Agxt2, Ahcy, Akr1c14, Alas2, Alcam, Anxa1, Apcs, Apoa2, Apoa5, Apoc1, Asic3, Atp5mc2, Atp5mc3,
Atp6v0b, Avpr1a, Bola3, Bri3, C17h6orf62-ps1, C1qa, C1qb, C1qbp, C1qc, C9, Ca3, Camk1, Cavin3, Ccl6, Cdo1, Cdv3l1, Cfap20, Cfi, Churc1, Cisd1, Clec4f, Clpx, Clu, Cmbl, Cmpk1,
Cnppd1, Comt, Cope, Cops4, Copz1, Cox18, Cp, Cpa1, Csad, Ctsf, Ctsl, Cul3, Cxcl1, Cxcl12, Cyp2c6, Cyp2e1, Cyp7a1, Ddx24, Ddx6, Decr1, Derl1, Dgat2, Dhrs1, Dnpep, Dstn,
Dus1l, Ebp, Echs1, Eci3, Eef2, Ehhadh, Eif2s2, Eif4a1, Emc10, Emc3, Enpp1, Ephx2, Etf1, Etfb, Exosc4, F5, Fads2, Fahd2a, Fbp1, Fbxw5, Fcgrt, Fcna, Flna, Fmo3, Fmo5,
Ftcd, Fth1, Furin, G3bp2, Gabarap, Gamt, Gars1, Gc, Gckr, Ghdc, Glul, Glyatl2, Gnmt, Guk1, Hacd2, Hacl1, Hadhb, Hsd17b10, Hsd17b2, HSD3B, Hspa5, Ibsp, Ip6k1, Irf7, Itih3,
Itih4, Itm2c, Jagn1, Katnbl1, Klf9, Lhpp, Lman1, LOC366772, LOC679725, Ltap1, Lyz2, Mat2b, Mpnd, Mpp1, Mrfap1, Mrpl28, Mrpl9, Mrps24, Mrps5, Mrps7, Mterf4, Napa, Naxd, Nedd4l, Nit2,
Nme3, Npc2, Nptxr, Nrep, Nsdhl, Nudt4, Oas1k, Pacc1, Pah, Pdcd6ip, Pdia3, Pet100, Pfdn1, Pfdn5, Pgap6, Phb2, Pitpnb, Pkig, Pklr, Plaat3, Plac8, Plpp3, Plrg1, Pmpca, Pmvk,
Pnpla2, Polg2, Prelid1, Prg2, Prlr, Prodh2, Prph, Psma6, Psmb7, Psmc2, Psme2, Pxmp4, Qprt, Rab29, Rbis, Rbp1, Rcl1, Retsat, RGD1563521, Rnase4, Rnf130, Rpl10a, Rpl12, Rpp14, Rps15,
Rps6, Rpsa, Rtcb, S100a4, S100a9, Sar1b, Sc5d, Scarb1, Sdhb, Sds, Secisbp2l, Selenof, Serf2, Serpina11, Serpina3c, Serpina3n, Serpind1, Serping1, Serpini2, Sert1, Sf3b2, Shmt2, Slc25a10, Slc25a30, Slc38a3,
Slco2b1, Smpd1, Srd5a1, Srrm2, Stac3, Stap2, Stat2, Stat3, Sult2a1, Swi5, Tacr1, Tagln2, Tcp1, Tfam, Timm10, Timm23, Tln1, Tln2, Tmcc2, Tmed7, Tmem147, Tmem14c, Tmem256, Tmem97, Tnfaip1,
Tnfrsf9, Tst, Tubb4b, Txn1, Txndc15, Tyrobp, Uba2, Ubl4a, UGT1A6, Urod, Use1, Usp18, Vamp4, Vmp1, Vps25, Wdr12, Ybx3, Zfand6

Set: Zidovudine-1540 mg/kg in Corn Oil-Rat-Liver-5d
